Organism: Homo sapiens
Source: Harmonizome dataset Carcinogenome Chemical Perturbation Carcinogenicity Signatures
Set type: small molecule perturbation
Association: gene-small molecule perturbation associations by differential expression of gene following small molecule perturbation
Measurement: gene expression by L1000 assay

Increased expression (18):
- SCRN1 (secernin 1)
- CXCR4 (C-X-C motif chemokine receptor 4)
- XPNPEP1 (X-prolyl aminopeptidase 1)
- TNFRSF21 (TNF receptor superfamily member 21)
- MYLK (myosin light chain kinase)
- LRPAP1 (LDL receptor related protein associated protein 1)
- CDPF1 (cysteine rich DPF motif domain containing 1)
- DUSP6 (dual specificity phosphatase 6)
- RALB (RAS like proto-oncogene B)
- ABHD6 (abhydrolase domain containing 6, acylglycerol lipase)
- CEMIP2 (cell migration inducing hyaluronidase 2)
- FHL2 (four and a half LIM domains 2)
- PLEKHJ1 (pleckstrin homology domain containing J1)
- SOX4 (SRY-box transcription factor 4)
- GNAI1 (G protein subunit alpha i1)
- DSG2 (desmoglein 2)
- LOC127933115 (uncharacterized LOC127933115)
- PLEKHB2 (pleckstrin homology domain containing B2)

Decreased expression (13):
- S100P (S100 calcium binding protein P)
- MCM3 (minichromosome maintenance complex component 3)
- ADH5 (alcohol dehydrogenase 5 (class III), chi polypeptide)
- PSMD10 (proteasome 26S subunit, non-ATPase 10)
- EIF5 (eukaryotic translation initiation factor 5)
- NT5DC2 (5'-nucleotidase domain containing 2)
- NUCB2 (nucleobindin 2)
- CD58 (CD58 molecule)
- NUP85 (nucleoporin 85)
- TFRC (transferrin receptor)
- AURKB (aurora kinase B)
- SLC66A2 (solute carrier family 66 member 2)
- TEDC2 (tubulin epsilon and delta complex 2)

Gene set: CRCGN015_HEPG2_48H:I13
toluene diisocyanate 101.79 um perturbation at 48 h in HEPG2 (Carcinogenome)
